# BRD-K73176613

Organism: Homo sapiens
Source: Harmonizome dataset LINCS L1000 CMAP Chemical Perturbation Consensus Signatures
Set type: small molecule perturbation
Association: gene-small molecule associations by differential expression of gene following small molecule perturbation
Measurement: gene expression by L1000 assay

Increased expression (177):
KCNMB2, RAP1B, LIMK2, TCP11, MIA3, DPYSL3, PSME2, CLIC5, DEGS1, TAF11, AOC3, SHCBP1, CEP63, TOP3A, WT1, INSL3, KLK11, PRND, BCAT2, HOXD9, ACTL7A, RAD17, HOXD3, ACSBG2, FAM111A,
DUSP26, NAT8B, TSNAX, DDX4, PRKACA, C5orf15, DSTYK, AOAH, RDH11, CLDN1, ASCC3, UNG, WT1-AS, TPMT, TRAPPC8, TDG, TMX4, RNF144A, AMACR, SLCO5A1, SHCBP1L, ACP3, ERGIC2, ZNF813, MAPKBP1,
ATP10B, DMXL1, ALLC, TRIM37, NUP88, LEPROT, BRDT, PIGB, TAF2, COPS3, DPEP3, MRPS10, CYRIA, KLK2, TMEM176B, PCYOX1L, RANBP6, ZFAND6, SENP5, CDC14A, PGK2, USP32P2, TACO1, REG3A, PRM2,
NPR1, PDHA2, SLC46A3, LILRB2, PPP2R2B, ATG3, NLGN4X, MMP2, SEMA3A, PIWIL2, AASS, XPNPEP2, MOB1A, MROH7, CLDN16, TNFSF13B, GIPC2, TLE4, EFCAB14, RPUSD2, UBN1, HOOK1, YTHDC2, MCCC1, KLK3,
RAD51, PARPBP, MCF2, CCDC134, DPEP1, TRAIP, GMPR, TBCCD1, HCK, NHS, FOXO1, TMEM176A, YARS2, C5orf22, RRP15, FAM131B, VPS4B, TNFSF4, CBR4, ORC6, MME, NYX, CCDC69, ENTREP2, SHISAL1,
STK38, TSLIG3A, CKAP2, ASF1B, WDR26, ARMC8, ASTE1, RNF43, OSBPL8, BMP8B, SLC35D1, UBE2J1, GFOD1, N4BP1, OXCT2, PPIP5K1, TMCO1, TBC1D4, SLCO3A1, PIN1, MKKS, RMDN3, MC4R, HOXD1, NXF3,
SOX3, EBI3, NDUFAF1, MTMR9, HSPA12A, GPR4, DCP2, CDC23, CLSPN, ATMIN, INTS7, KLK1, AGGF1, SREK1IP1, LCMT2, AUNIP, UBQLN3, PAPOLA, DOCK4, FNTA, AP2M1, CLPB, NARS1, ACE2, TNFAIP6,
CELP, LDHAL6B

Decreased expression (166):
SERTAD3, SLC16A6, ID1, MYOC, MUC5AC, CREBZF, MED17, CYBA, RPL36AL, PSCA, NQO1, CRIP1, GRIA2, SCCPDH, UGP2, CAPG, MSX1, PPP1R3C, MUC5B, SPATS2L, LTF, TRAK1, HMGA2, SMAD7, COLGALT2,
AKR1B10, IER5, ART1, OR52A1, CIB1, DCAF17, PDCD6IP, STK16, TMEM43, GABRD, PIERCE1, PSD3, BHLHE40, ID3, ANXA10, RPS20, IQCK, PJA1, DLX6, KALRN, DNAJC10, ABCC3, FTL, ITPR1, PERP,
PYCARD, PLPP3, YAP1, PSMB4, SLC25A15, CTNNA1, PGD, SEC24B, CSTB, ATP12A, SERHL2, RASGRP1, KLF9, MCOLN3, LINC00472, HSPB1, TCTN1, S100P, CUL4A, ZNF280A, IL19, B4GALT1, ZNF43, ACVR2B, MREG,
TRIM48, FAM114A1, PDCD6, VIM, PEF1, RAB38, PIH1D1, IKBKE, PLP2, ATG7, SSUH2, SLC5A5, TBC1D1, HMGN1, DUSP10, CD59, GGT5, FRY, HLCS, PPME1, ELMO3, EMP3, STK24, CYP26A1, FOXC1,
NAV2, ARHGEF17, COMT, IGFBP3, TPD52L1, SCNN1G, SLC4A4, ZNF93, DOCK1, TBL1Y, RAB27A, SLN, ACTR3B, GRB10, SNORA21, LRP5L, PIK3C2G, NFKB1, HTATIP2, LRRC37A4P, CD82, EPHB6, MCF2L, AGTR2, CFAP44,
UBA52, PTPRT, DNMBP, SIPA1L3, ADAM28, GMIP, AFF3, ARHGAP24, CEACAM6, BMPR1B, SDC4, DLX5, LAD1, PHKA1, CFAP74, SSB, AZU1, HHEX, CABIN1, RPS8, PABPC1, ASPH, TPBG, HIKESHI, CA2,
MLLT10, PPP4C, PLA2G10, OCA2, ATP2C2, ZMYND11, SERPINB5, FSTL4, HOXB2, PDXDC1, MPO, ADGRA3, FAM193B, RTCA, POSTN, PPP2CB
